# Vitamin K4_A-427

Organism: Homo sapiens
Source: Harmonizome dataset Tahoe Therapeutics Tahoe 100M Perturbation Atlas
Set type: drug perturbation
Association: gene-drug perturbation associations by differential expression of gene following drug perturbation
Measurement: gene expression by RNA-seq

Vitamin K4 perturbation in A-427 cell line (Tahoe Therapeutics)

Increased expression (100):
SERPINB2, PDE4D, VIM, TXNRD1, MDM2, TPM3, IMMP2L, ITGB1, SPATS2, RRM2, EIF3A, ASPH, TIPARP, SMARCC2, ANKS1B, STAT1, KDM4C, WWOX, BCHE, SCD, PRELID2, EIF4B, ERO1A, FOSL1, EXOC6B,
NHSL1, GABARAPL1, RTN4, TM9SF3, TIGAR, CDC42BPA, DLGAP1, SYNCRIP, XPO1, IPO7, RPL27, RPS12, ECPAS, CPOX, TTC28, RHOA, RABGAP1L, VMP1, YES1, DSPP, NUDC, EPB41L2, RIMS2, SPATA6, SREK1,
SSR1, OSBPL1A, ZMYM2, ATAD2, FGF14, PRKCE, PLOD2, ELF2, GBE1, MAP3K4, RPL4, SMC1A, TNRC18, TMOD3, RPS27, SFTPA2, SMYD3, YAP1, TMEM106B, CSMD1, PRRC2C, ZFR, ACACA, CTNND1, HSP90AB1,
MAP7, EZH2, LCLAT1, DDX39B, ZFAND6, TPM4, ZKSCAN1, PCM1, ZC3H12B, AFDN, HSPA4, UQCRB, C6orf62, MCL1, IL6ST, RFFL, MAGI3, CALM2, DOCK3, STMN1, CLSPN, LRRFIP1, AKAP13, LMO7, LPP

Decreased expression (100):
- SEMA3A (semaphorin 3A)
- GAPDH (glyceraldehyde-3-phosphate dehydrogenase)
- NLGN1 (neuroligin 1)
- CELF2 (CUGBP Elav-like family member 2)
- DST (dystonin)
- MMP12 (matrix metallopeptidase 12)
- AREG (amphiregulin)
- SLC38A2 (solute carrier family 38 member 2)
- HERC4 (HECT and RLD domain containing E3 ubiquitin protein ligase 4)
- TMSB10 (thymosin beta 10)
- SLC2A3 (solute carrier family 2 member 3)
- PCDH7 (protocadherin 7)
- PABPC1 (poly(A) binding protein cytoplasmic 1)
- BIRC6 (baculoviral IAP repeat containing 6)
- SLC7A11 (solute carrier family 7 member 11)
- SMURF2 (SMAD specific E3 ubiquitin protein ligase 2)
- HSP90B1 (heat shock protein 90 beta family member 1)
- IGF2BP2 (insulin like growth factor 2 mRNA binding protein 2)
- SNCA (synuclein alpha)
- ERBB4 (erb-b2 receptor tyrosine kinase 4)
- TBL1XR1 (TBL1X/Y related 1)
- ATP5F1B (ATP synthase F1 subunit beta)
- ROBO2 (roundabout guidance receptor 2)
- STARD4 (StAR related lipid transfer domain containing 4)
- PHLDA1 (pleckstrin homology like domain family A member 1)
- EDN1 (endothelin 1)
- TAF1D (TATA-box binding protein associated factor, RNA polymerase I subunit D)
- TENM3 (teneurin transmembrane protein 3)
- SYT1 (synaptotagmin 1)
- SLC38A1 (solute carrier family 38 member 1)
- CRIM1 (cysteine rich transmembrane BMP regulator 1)
- CCND1 (cyclin D1)
- MLLT10 (MLLT10 histone lysine methyltransferase DOT1L cofactor)
- TEAD1 (TEA domain transcription factor 1)
- MYPN (myopalladin)
- ACTG1 (actin gamma 1)
- DDX5 (DEAD-box helicase 5)
- CCN2 (cellular communication network factor 2)
- CDK6 (cyclin dependent kinase 6)
- SPAG9 (sperm associated antigen 9)
- OSBPL8 (oxysterol binding protein like 8)
- TAS2R14 (taste 2 receptor member 14)
- FTL (ferritin light chain)
- PEG10 (paternally expressed 10)
- NFAT5 (nuclear factor of activated T cells 5)
- SEMA3C (semaphorin 3C)
- ZSWIM6 (zinc finger SWIM-type containing 6)
- PTMA (prothymosin alpha)
- NPM1 (nucleophosmin 1)
- TBCA (tubulin folding cofactor A)
- ZNF804A (zinc finger protein 804A)
- KIF5B (kinesin family member 5B)
- ANXA1 (annexin A1)
- ARL6IP1 (ARL6 interacting reticulophagy regulator 1)
- HNRNPU (heterogeneous nuclear ribonucleoprotein U)
- ADGRG6 (adhesion G protein-coupled receptor G6)
- POTEF (POTE ankyrin domain family member F)
- TSC22D2 (TSC22 domain family member 2)
- ZBTB20 (zinc finger and BTB domain containing 20)
- SRBD1 (S1 RNA binding domain 1)
- ARB2A (ARB2 cotranscriptional regulator A)
- VPS8 (VPS8 subunit of CORVET complex)
- UQCRC2 (ubiquinol-cytochrome c reductase core protein 2)
- CCDC88A (coiled-coil and HOOK domain protein 88A)
- HNRNPH1 (heterogeneous nuclear ribonucleoprotein H1)
- HSPB1 (heat shock protein family B (small) member 1)
- PFN1 (profilin 1)
- POLR2A (RNA polymerase II subunit A)
- EIF4G1 (eukaryotic translation initiation factor 4 gamma 1)
- MKI67 (marker of proliferation Ki-67)
- EPHA6 (EPH receptor A6)
- DLC1 (DLC1 Rho GTPase activating protein)
- RAB3GAP1 (RAB3 GTPase activating protein catalytic subunit 1)
- MDN1 (midasin AAA ATPase 1)
- HMGA2 (high mobility group AT-hook 2)
- USP34 (ubiquitin specific peptidase 34)
- EDARADD (EDAR associated via death domain)
- RLF (RLF zinc finger)
- TMEM131 (transmembrane protein 131)
- DHX36 (DEAH-box helicase 36)
- SEC62 (SEC62 preprotein translocation factor)
- RAP1GDS1 (Rap1 GTPase-GDP dissociation stimulator 1)
- NABP1 (nucleic acid binding protein 1)
- YWHAE (tyrosine 3-monooxygenase/tryptophan 5-monooxygenase activation protein epsilon)
- SEC31A (SEC31 homolog A, COPII component)
- FUS (FUS DNA/RNA binding protein)
- PCBP2 (poly(rC) binding protein 2)
- MARK3 (microtubule affinity regulating kinase 3)
- ATG12 (autophagy related 12)
- MPG (N-methylpurine DNA glycosylase)
- TAOK1 (TAO kinase 1)
- MARCHF4 (membrane associated ring-CH-type finger 4)
- POU2F1 (POU class 2 homeobox 1)
- KLF6 (KLF transcription factor 6)
- PRKDC (protein kinase, DNA-activated, catalytic subunit)
- AP3S1 (adaptor related protein complex 3 subunit sigma 1)
- FRYL (FRY like transcription coactivator)
- LRPPRC (leucine rich pentatricopeptide repeat containing)
- SCLT1 (sodium channel and clathrin linker 1)
- RPL26 (ribosomal protein L26)
